# Cytokines Unliganded Alter Sensitivity GSE67295 9

Organism: Homo sapiens
Source: Enrichr library RNAseq Automatic GEO Signatures Human
Set type: genes differentially expressed between conditions of a GEO RNA-seq study

Up-regulated or higher (250):
AB019441.29, ABHD12, ABHD17C, ABHD4, AC003006.7, AC004556.1, AC006014.7, AC006509.7, AC007325.2, AC009022.1, AC024592.12, AC026248.1, AC104534.3, AC234582.2, ACAA2, ADAMTS9, ADRA2C, AHCYL2, AL513523.1, AL513523.2, AP000936.1, AP003419.11, AP1S1, APMAP, ARFGAP3,
ARHGEF35, ARL15, ARL2-SNX15, ASCL2, ASPHD1, ATP6V0B, ATP6V0E1, BATF, BCL3, BNIP3P1, BPIFA4P, BZW1P2, C19orf81, C1orf115, CAMK2N2, CD9, CDC42EP5, CERS4, CITED4, CKAP4, CLCA2, CLEC11A, COMMD3-BMI1, CORO7-PAM16, COX6A1P2,
CPLX2, CRAT, CROT, CRYBG1, CTA-313A17.3, CTC-454I21.3, CTC-487M23.8, CTD-2192J16.24, CTD-2410N18.5, CTD-2576F9.1, CTD-2583A14.9, CTD-2616J11.11, CTU1, DAD1, DAMA-236L13.20, DDAH2, DENND10P1, DEXI, DIPK2A, DNAJB9, DRD2, ECE2, EEF1A1P1, EFHD1, EID2,
ENTPD7, ESRRA, EXOSC6, F8A3, FAM20C, FAM89B, FBXO2, FBXO27, FGF12, FJX1, FKBP2, FRAT2, FTH1P23, FTH1P7, GALNT10, GALNT2, GARIN5A, GATD3, GCSHP5, GJD3, GM2A, GNRHR2P1, GRHL3, GSTM5, HMGN2P3,
HMGN2P6, HSP90AB2P, IFFO2, IGFBP5, INAFM1, INO80B, INTS15, IQANK1, IQCJ-SCHIP1, IRF2BP1, IRX2-DT, ISCA1P1, JSRP1, KAZALD1, KCNN4, KCTD21, KLHDC9, KRTCAP2, LASP1, LEF1, LLNLF-176F2.1, LRP11, LRRC15, LTC4S, LY75-CD302,
MARCHF2, MARCKSL1, MB, MSRB2, MT1F, MTCO2P22, MTLN, NACA3P, NACC2, NDUFA1, NDUFA13, NDUFA7, NEUROD2, NICOL1, NPM1P40, NR2F6, NUDT19, OPN3, PARVA, PCSK1N, PDF, PDGFB, PDXP, PINK1, PIP4K2C,
PLEKHF1, POC1B-GALNT4, POLR2F, PPAN-P2RY11, PPIAP9, PPIC, PPP3CA, PRDM4, PRKCD, PRRG3, PTENP1, PTMS, RAB40C, RAMACL, RCE1, RHOF, RILP, RIMBP3B, RNF103-CHMP3, ROPN1B, RP11-108K14.8, RP11-110J1.2, RP11-124L9.6, RP11-196I18.3, RP11-305M3.2,
RP11-325O24.5, RP11-371E8.4, RP11-40A7.2, RP11-435F13.2, RP11-474G23.1, RP11-544O24.2, RP11-554D14.2, RP11-599B13.9, RP11-60C6.5, RP11-641D5.1, RP11-761N21.2, RP11-762I7.5, RP11-77K12.1, RP11-80H5.5, RP11-831H9.11, RP11-889L3.4, RP3-382I10.7, RP4-777O23.3, RP5-864K19.6, RPL12P38, RPL3P4, RUMY3, S100A4, SCAMP5, SELENOP,
SEPTIN7P3, SERGEF, SERPINI1, SH3BP5, SHISA4, SHLD2P3, SLC17A5, SLC29A3, SLC2A1, SLC39A11, SLC61A1, SMPDL3A, SNRPFP1, SOX18, STBD1, TAFA5, TBATA, TBC1D3K, TGFBR2, TGFBR3L, TIMM29, TIPARP, TLNRD1, TM7SF2, TMED9,
TMEM127, TMEM208, TMEM217, TMEM250, TNFRSF12A, TP53INP2, TRAPPC2B, TRIM35, TSKU, TSSK5P, UGCG, UGDH, UGT1A6, UQCRHL, USB1, WASHC2A, WBP1, WI2-1896O14.1, XBP1, XKR8, ZACN, ZNF222, ZNF503, ZNF579, ZNF816-ZNF321P

Down-regulated or lower (250):
ABCA12, ABCC13, ABHD16B, AC010970.2, AC018738.2, AC093838.4, AC243687.1, ACAP1, ACTL6B, ADAM8, AFG3L1P, AGAP9, AHSA2P, ALDH1L2, AMIGO2, ANKHD1-EIF4EBP3, ANKMY1, ANKRD18A, ANKRD20A5P, ANKRD36B, ARHGAP11B, ARHGAP15, ARHGAP33, ARHGEF39, ARRDC3,
ARSG, ASTN2, ATAD3B, ATAD5, ATG16L2, BARD1, BLOC1S6, BMS1P1, BMS1P2, BRCA1, BRCA2, BRIP1, C1QTNF6, C2orf92, C4orf36, CABYR, CCDC150, CCDC170, CCDC78, CCNL2, CD36, CDC45, CDH12P2, CDK3, CDR1,
CENATAC, CENPCP1, CEP192, CEP295, CEP57L1, CEP72, CEP95, CES3, CFAP97D1, CGAS, CHST5, CLIP3, CLK2, CLSPN, CNTNAP3B, COX7A1, CRYBB2P1, CYP21A1P, CYP4F22, CYP4F35P, DBF4B, DDR2, DDX11, DGCR6, DKK1,
DMTF1, DNAH1, DNAI4, DOC2A, DOK3, DPY19L2P1, DRC12, DUSP4, DYNC2I1, DZANK1, E2F7, E2F8, EGFL8, ELK3, EME1, ENOSF1, ESPL1, EXO1, FAM111A, FAM111B, FAM186B, FANCA, FANCB, FIRRM, FKBP14,
FNIP2, FSIP2, FTO, GBA1LP, GOLGA6L9, GOLGA8A, GOLGA8N, GPM6B, GRIN2C, GTF2H2, GTF2IP20, HAUS5, HDAC9, HERC2P2, HERC2P9, HMCN1, HROB, HSPB6, HYPK, IFT81, INO80B-WBP1, ITGA2B, ITGB1BP2, JAG2, JAK2,
JAM3, KIAA1328, KIAA1614, KIF18B, KPNA5, KRT8P39, KRT8P9, LGI1, LOC102724594, LRRC37A4P, MASTL, MCM10, MIPOL1, MRNIP, MRPS31P5, MSTO2P, MT-ATP8, MTCYBP18, MTMR7, MTRNR2L10, MYO19, NEURL1B, NFKBIZ, NMUR1, NPHP3,
NPIPA1, NPIPB5, NR2E3, NSUN5P1, ORC1, PABPC1L, PACRGL, PASK, PCBD2, PCDH19, PCDHA3, PCDHA7, PCDHGA6, PCNT, PDE4B, PIF1, PKMYT1, PMS2P2, POLA2, POLD1, POLE, POLQ, PPP4R1L, PTBP2, RABL2A,
RAD54L, RBL1, RBSN, RCOR2, RD3, RHOH, RHOT1P2, RMI2, RNF212, RP11-166B2.1, RP11-206L10.2, RP11-231C14.4, RP11-613M10.9, RP13-104F24.3, RP4-583P15.15, RP4-756H11.5, RP5-1022E24.6, RPAP2, RPS28P7, RPSAP69, RRN3P3, RTTN, SCAND2P, SCGB2B2, SEPTIN7P2,
SKA1, SLC9A8, SMC1B, SNX18P3, SOD2, SPATA18, SPIN2A, STIMATE-MUSTN1, STYK1, SUSD3, SYCP2, SYNE2, TARBP1, TBC1D10C, TBC1D32, TBC1D8B, TCEA1P2, TEX14, TICRR, TIPIN, TMEM182, TMEM231, TMEM45A, TMEM67, TMEM68,
TONSL, TP63, TVP23C, TYW5, UBE2Q2P2, UBE2SP1, UCP3, UHRF1, WASH6P, WDR19, WHAMMP2, WSB1, WTAPP1, XRCC2, XRCC3, ZBTB16, ZDHHC17, ZMAT1, ZNF273, ZNF311, ZNF321P, ZNF367, ZNF692, ZNF767P, ZNF793

Study: GSE67295
